CRCGN010_HEPG2_24H:M21
Homo sapiens, Harmonizome dataset Carcinogenome Chemical Perturbation Carcinogenicity Signatures

iodoform 10.0 um perturbation at 24 h in HEPG2 (Carcinogenome)

Set type: small molecule perturbation
Association: gene-small molecule perturbation associations by differential expression of gene following small molecule perturbation
Measurement: gene expression by L1000 assay

Increased expression (28):
MYLK, IKBKE, CSK, HERC6, MAMLD1, STAP2, CBR3, MAP7, P4HTM, DENND2D, FZD7, NUDT9, DYNLT3, LOC122526780, PIP4K2B, DIPK1A, DYRK3, GPER1, LCN2, FPGS, UBQLN2, ZFP36, ABHD6, INPP4B, IKZF1,
JADE2, SMARCD2, DDX42

Decreased expression (26):
LDHD, GNAS, OXA1L, RNF167, IDH1, DHRS7, TLR4, YTHDF1, PLEKHJ1, TCERG1, IARS2, HSD17B11, COG2, NUP85, HMGCS1, MAP4K4, DNAJA3, ADI1, PCNA, RALA, LRRC17, NT5DC2, MAPK13, TES, GALE,
PELI2
